Organism: Homo sapiens
Source: Enrichr library RNAseq Automatic GEO Signatures Human
Set type: genes differentially expressed between conditions of a GEO RNA-seq study

Up-regulated or higher (250):
MTRNR2L11, MTRNR2L10, ZNG1C, CHST15, KLRG2, FUCA2, ZBED10P, PDLIM1, AIP, BMAL2, ATL3, MAJIN, CXorf49, TMEM42, CXorf49B, SLC29A1, TUBA3E, QSER1, DCHS1, IL6R, UBAC1, ATP11A, GPC3, FUOM, ZMYND15,
TNFRSF19, PHLDA1, LIN7A, RGS2, MT-CO1, DGAT1, MT-ATP8, PDX1, UGT8, MXRA8, CORO2A, LAMC3, SPHK1, RP11-402P6.13, SMAGP, PTPN20, RND3, RP11-744K17.8, GAL, EPHX1, MT-ND6, MTRNR2L6, GAGE2A, URM1, MT-ATP6,
GRIN2C, CPVL, EPHA6, VDAC1P8, PARP12, DRP2, ZIC5, KCNK1, MT-CYB, ABCA17P, ASPH, NES, FRMD1, PLEKHG4, SLC39A8, SACK1F, GALNT9, KASH5, AP1S1, TFR2, BEND7, KLHL21, TTYH2, MICOS10, SULT4A1,
MLXIP, ADAM11, FOXN3, GAGE10, RNF157, MED22, MTATP6P1, TUSC1, ICAM5, HSD11B1L, TRIM14, RP11-402P6.12, LRG1, MAT1A, TBC1D24, CKS1B, PDZK1IP1, NSMF, SACS, MT-ND4, PTGFR, CTSF, QRICH2, MIPEP, MAP1B,
PMS2P1, FXR1, CLMB, ADD3, MEIS1, CHPT1, FKBP4, ATXN1, TEX19, LPAR3, RARG, KLHL17, MYO1B, SCARA3, FNDC10, ACSF2, KHDC1, FAM89A, ELF4, NKX2-3, RBBP7, EFNA4, PNMA3, CASP2, RP11-326A19.5,
LRRC61, BRME1, PRR18, LDHB, GAGE12G, GLUL, GRB10, ANP32B, ZNG1E, PGCKA1, SCARF2, GAGE12F, MLXIPL, SYNGR3, PAGE4, MYC, TBC1D1, ANKRD16, PDE4A, NINJ1, EPOP, SMIM10L2A, GABRE, ZNF785, NRXN1,
CCNA1, CCNJ, XKR9, GSTK1, MUC5AC, RIMBP3B, FOXRED2, PASD1, MT-ND4L, WNT10B, CACHD1, MEST, RGS16, HES6, LGI2, KCNJ3, PLXNA1, EPHX4, SNCG, TRABD2B, GAGE12J, HSPG2, MEI1, HENMT1, ADAM15,
ADORA2B, PAGE1, SQOR, AIF1L, KCTD21, TUSC3, MROH6, PER3, ABCA3, WDR76, KLHL35, SLC7A5, DUSP9, TCEA3, TASOR, DENND2D, BAG2, ZP3, ALDH3A2, SOHLH2, LHX6, RNF151, GPHA2, MTRNR2L1, HLF,
COQ8A, BAHCC1, SULT1A3, CDIP1, CNNM1, GSTM3, NUS1P2, AC145212.2, BAG3, PYGO1, B4GALT1, PSMD5, GAGE1, ADCY9, STOM, EPHA2, SLC25A43, POLR1E, NIT1, RHBDF2, ZNF512, TMEM141, MTRNR2L12, NOC2L, EMP2,
UBQLN4, PRXL2A, RGS14, ONECUT2, ECHDC1, EBPL, NR6A1, EXOSC2, PHF19, GAGE13, SMARCD3, C5, SORD2P, GUCY1B1, PEA15, TXNRD3, ACKR3, MAGEA10, CNKSR1, SH2D2A, DAB2IP, POLR3K, UBBP1, HBQ1, TCIRG1

Down-regulated or lower (250):
ACP3, ADAMTS1, ADRB2, AGR2, AIDA, AMACR, AMOTL2, ANGPT2, APPL2, AQP3, ARHGAP29, ARHGEF26, ARHGEF38, ARMH2, ARPIN, ARRDC3, ATXN7L3B, BCAM, BEND4, BMF, BTBD3, BTBD9, BTG1, C1RL, C3orf18,
CACNG4, CAMK2N1, CCDC28B, CCDC85A, CD27, CFLAR, CHDH, CIMAP3, CLGN, CLSTN3, CNTN4, COL9A2, COLEC12, CPE, CPNE4, CREB3L1, CRYBG1, CSGALNACT1, CTC-359D24.3, CTC-535M15.1, DEFB132, DGKH, DHX36, DNALI1, DNMBP,
DSC2, DSEL, ENC1, ETNK2, ETV1, F5, FAAH2, FAHD2B, FAHD2CP, FAM135A, FAM197Y3, FAT1, FFAR2, FMN1, FMOD, FMR1NB, FOXB2, FUZ, FXYD3, GASK1B, GHDC, GLYATL1, GOLPH3L, GPRIN2, GRPR,
GSTT1, GULP1, H2AJ, H3C6, HBB, HDX, HOXA11, ICA1, IFT57, IL1RAPL1, IRS1, JAG1, KITLG, KLF4, KRT75, KRT8, LAMB2, LARP6, LCP1, LMLN, LOX, LPAL2, LPAR6, LRBA, LRP11,
LRRC56, MARCKS, MAST4, MATCAP2, MEIS3P1, MEIS3P2, MFSD6L, MINDY4, MME, MMP10, MMP7, MT1G, MYT1, NAA11, NAALADL2, NBEAP1, NCAM2, NECTIN2, NETO1, NHLRC1, NKAIN1, NLGN4Y, NRDE2, NRP1, NTS,
NUP93, OCLN, OGDHL, OPRK1, OR51E1, P4HTM, PABPC5, PALMD, PALS1, PARVA, PCDHB2, PCDHGA1, PCDHGA5, PCDHGA6, PCDHGB2, PCDHGB5, PCDHGC3, PCNX2, PCNX4, PDZRN3, PEG3, PGM1, PIK3R1, PKIB, PLA2G2A,
PLA2G5, PLG, PLPP3, PLPP5, PRKACB, PRR16, PTGR1, PXDN, RAB36, RAP2A, RASAL2, RELN, RGPD6, RHPN1, RHPN2, RIPOR2, ROBO1, RP11-1198D22.1, RP11-397E7.1, RP11-467L19.11, RP11-566K19.11, RP11-566K19.8, RP11-810K23.10, RP3-431C21.1, RTL5,
RTN1, S100A10, SALL2, SAMD13, SBK1, SCAMP5, SDC2, SEC24D, SH3PXD2A, SI, SIPA1L2, SLC22A2, SLC22A3, SLC44A4, SLC4A4, SLC52A3, SLCO1C1, SMAD1, SPON2, SPRY4, SRGAP3, SRSF12, STAT5A, SYT4, TACC1,
TAF7, TANC1, TBC1D4, TCEAL3, TCEAL9, TCIM, TENM1, TGM3, THBS1, TMEFF2, TMEM45B, TMEM98, TPM4, TRIM2, TRIM38, TRPM4, TSPAN6, TSPY3, TSPY4, TTC3P1, TWIST1, TYW2, UGT2B17, UTRN, ZC3H12C,
ZC4H2, ZIK1, ZMYND8, ZNF264, ZNF304, ZNF334, ZNF347, ZNF418, ZNF419, ZNF429, ZNF528, ZNF542P, ZNF552, ZNF587, ZNF671, ZNF714, ZNF726, ZNF730, ZNF737, ZNF772, ZNF776, ZNF792, ZNF827, ZNF844, ZNF85

Gene list: Resistant Optimized Hk2 Alpha-Particle GSE147850 1
Study: GSE147850
